Gene list: AKT1_knockout_213_GSE39699
Species: Homo sapiens
Database: Enrichr library Kinase Perturbations from GEO
Study: GSE39699
Set type: genes differentially expressed after knockdown, knockout, mutation or overexpression of the named gene
Resource: http://www.ncbi.nlm.nih.gov/geo/

Up-regulated or higher (300):
MAF1, GALNT7, NAGA, MST1R, ZNHIT3, GPAA1, TMEM147, PPIL2, DHRSX, ZMIZ2, LMAN2L, PPP6C, LIAT1, SCAMP4, KDM1A, BCL7B, THAP7, DDRGK1, SPOUT1, DNAJA2, FDXACB1, PSMA4, GPS1, PIGX, CLK2,
TMCO4, DDX59, RAB14, CHMP1A, ERCC3, COL1A1, POLR2I, EHMT2, DENND10, RTCB, MRPL24, ZNF574, ZFP41, USP30, GGPS1, HTR1D, EID2, TRAF7, FOXJ2, SLX9, ZNHIT2, PIP5K1C, TOMM22, CHPF2, FIZ1,
PSKH1, EIF4G2, SERP1, ZFAND6, LRRC61, TMEM234, MRPL58, SLC18B1, NAALAD2, SMIM7, MRPS23, HEATR6, COPS7A, P3H2, USP39, SLC35E1, PSMF1, CDK11A, FBXW5, FAN1, PAX2, DNAJC18, MCRIP1, LAP3, IDUA,
DCUN1D1, GTF3A, POLR2C, AKAP8L, DCDC1, POLR2D, HAP1, SNRPD2, CFP, POLR2B, CCDC134, TANGO6, OAZ1, OR10P1, ELP1, MED4, APC2, ALG2, SPATA2, SCAMP1, BOD1, C9orf78, RPL4, GUCA1B, DHDDS,
FEM1A, SLC22A6, WDR24, TMEM60, CYP4F3, MED26, TXNDC12, NUP37, SELENON, TM9SF2, CDKAL1, RAB11B, ACP2, CAPZA1, JAK1, DNAJB14, CD99L2, EFL1, SARAF, TSSK6, SUPT4H1, C2CD3, LGALS8, MTA1, H2AJ,
HMBS, OSCAR, TOMM6, ZNF358, ASCL2, DPP3, PPIB, KDELR2, OR11G2, TOM1L2, ATP5MJ, CENATAC, SIRT2, C10orf62, CLPTM1L, KRI1, FARS2, DNAJC30, C3orf38, MIEF1, TATDN1, TRIM56, VPS25, LDHB, FADD,
NOP10, YARS2, POLR2J, HEMK1, HERC2, ARL3, PARN, COMMD3, FAM53A, C19orf25, CIZ1, METTL23, SNX22, ISY1-RAB43, UFD1, PSMC2, FAF2, ASB6, SPAG7, FDX2, SSU72, THAP4, BORCS5, DNMBP, IQCK,
TRIM26, APEH, MSRB3, NTMT1, GGCT, DPM2, ABHD11, IKBKB, OGFOD2, FBXL6, COPZ1, MESD, TSPAN31, USP38, ARL6IP1, MAP2K2, GTPBP6, SRCIN1, STK16, ZNRF4, RBFA, XRCC4, PFDN2, COQ2, SMIM12,
USP48, IPO8, SUPT7L, GLE1, DNAAF5, CNOT8, OR3A3, PIP4K2C, MKNK1, CD2BP2, MOCOS, TBKBP1, ZMPSTE24, SOX14, RAD51D, MSANTD4, RFK, ECD, TK2, DMKN, NUP107, FAM89B, CCDC43, ATP13A1, PCIF1,
CACNA1A, SI, NTPCR, UBOX5, NR1H2, PACS1, HABP4, SOX15, OR8G2P, CLCN4, ADAM10, CLNS1A, ZYG11B, YIPF5, PDIA5, ARPC3, RAB2A, STAC2, NOSIP, ZFPL1, OR2A14, ZFP64, SUPT3H, FEM1B, MRPL22,
GJA4, CNPY4, SLC6A8, PSMG3, STX8, CMTR1, ARPC2, ZNF394, H4C1, GOT2, TMEM179B, MRPL48, KDM2A, DPAGT1, GABARAP, SURF1, BLMH, BAK1, EPHA6, HMOX2, CYB561D2, CEP63, CLK3, SELENOS, YME1L1,
VAMP7, C6orf136, LSM11, FAM8A1, PPP2R1A, RPS6KA4, SCAND1, PRR14, RIMOC1, DHX34, GSK3A, NUP160, PPP1R12C, SUPT5H, CERS2, PSAPL1, NFYC, SNX17, STN1, MLLT1, GTF2A1, ZNF622, ACTR10, ATMIN, SMAP1

Down-regulated or lower (300):
ACADSB, AEBP2, AGK, AKIRIN2, AKT1, AMFR, ANGEL2, ANKRD2, ANKRD26, ANKRD60, ARAF, ARAP2, ARCN1, ARFIP1, ARHGAP35, ARL1, ATP5MF-PTCD1, ATP6V1G2, AXIN1, AZI2, BANF2, BCCIP, BEND4, BRD1, BRD3,
BTBD3, BTG4, CA7, CASC3, CCDC137, CCDC88A, CCIN, CDCP1, CDK2, CEP192, CEP20, CFAP141, CFD, CGGBP1, CHD2, CHD4, CHD6, CIDEC, CLDND1, CNOT2, COL2A1, COMMD2, COMMD3-BMI1, CORT, COX15,
COX18, CPSF2, CREBL2, CRYZL1, CTBP1, CTCF, CUL1, CWC27, CXXC1, CYLD, CYP2E1, DAZAP2, DBNDD2, DDX17, DDX25, DEFB119, DENND6B, DGCR8, DNAJC2, DNAJC21, DPH2, DPPA2, DUS3L, DYRK1A, E2F4,
ECEL1, ECPAS, EDC4, EEF1A1, EEFSEC, EIF4A1, EPC2, EPN3, ERCC6L2, ERN1, ERP44, ESCO1, ESF1, FAM168B, FAM169A, FAM193A, FAM20B, FBXO46, FBXW11, FBXW7, FCHO2, FHIP1B, FMC1, FN3KRP, FOXH1,
FSD1L, GART, GAST, GPATCH2L, GPBP1, GRB2, GSN, GSX1, GUCY2C, H2AC25, H2AZ1, HDAC2, HDGF, HECA, HMG20B, HNRNPA2B1, HNRNPK, HOXD8, HS6ST2, IFT54, IGDCC3, IGFBP7, IL10RB, INTS13, ITSN2,
JRKL, KDM3A, KHSRP, KLHL15, KMT2C, KMT5B, KPNB1, KRTCAP3, L3MBTL2, LBR, LECT2, LMAN1L, LY6G6C, LYSMD4, MAP3K1, MARCHF7, MED10, METTL25, MIA2, MLLT11, MOB1A, MORC3, MRFAP1, MRPL21, MT-ND4L,
MTHFD2L, MTHFSD, MTRF1L, MUC6, MYDGF, MYO9B, MZT1, NAB1, NADK2, NDE1, NDFIP1, NDFIP2, NEDD1, NEK1, NIP7, NKAP, NLK, NR1I3, NR2F6, NSMCE2, NSRP1, NUDCD3, NUFIP1, NUP85, OGFR,
OSBP, OTUD4, OXR1, PACC1, PAK6, PARD6A, PARP10, PARP2, PCBP1, PDCD6, PDCD6IP, PDPK1, PDS5B, PHAX, PHF21A, PIF1, PIKFYVE, PIN1, PINX1, PITRM1, PLA2G2F, PLEKHA1, PLEKHA4, PLXNA1, PPP3R1,
PPP4R3A, PRDM4, PRSS37, PSMA3, PTPRG, RAB11A, RAB33B, RBBP7, RBBP8, RC3H1, RCHY1, RNF139, RNF14, RPS21, RPS23, RPS7, RSF1, RTCA, RTF1, SCFD1, SEC62, SELENOP, SETD3, SFR1, SFSWAP,
SIRT1, SLA2, SLC22A16, SLC26A4, SLC4A9, SLC6A14, SLK, SLTM, SMC3, SMYD1, SNAPC3, SNRNP70, SNX13, SNX9, SPACA4, SPRED2, SQLE, ST8SIA1, STRA6, STXBP1, SUN1, SYNE4, SYNJ2BP, SYPL1, TAOK3,
TEKT4, TEKTIP1, TFAM, TFPT, TGDS, THPO, TIMP3, TMEM9B, TMOD3, TMX1, TNFSF12, TPM3, TPT1, TRIM23, TRIM39, TRNT1, TSEN54, TTC14, TXN2, UBAP1, UBE2D2, UBTD2, UBXN4, USP14, UTP23,
VPS26A, VPS35, VPS36, VPS4A, VTI1A, WARS2, WIPF1, XRCC1, YWHAE, YY1, ZBTB1, ZBTB41, ZBTB44, ZC3H11A, ZFP62, ZMYM5, ZNF248, ZNF276, ZNF319, ZNF324, ZNF560, ZNF565, ZNF616, ZNF638, ZNF790
